SACM1L
Homo sapiens, CM4AI KOLF21J CRISPRi Gene Perturbation Atlas, Harmonizome

Up-regulated genes (402):
GLIS3, IQCJ, TMEM91, ASCL3, RAB33B, ZFYVE27, RABEP2, PAQR5, MIA, SIPA1, DYDC2, WNT5A, GRAMD1C, ACSBG1, KREMEN1, RAI2, PRKG2, ACY1, GLIPR1L2, PRKACA, TTC31, ZNF488, PTPN5, ATP10A, ZSCAN25,
ZNF154, ENTPD6, TMPRSS9, RAB40B, PRSS51, IGSF11, PIM3, ESRRG, MYT1L, SUN2, ZFP69B, C1orf94, CACNG5, GPHRA, ACHE, CNPPD1, POLN, SLC2A12, MGARP, RHOU, MAP7D2, ZNF740, GRIN3B, RETREG3, CCDC181,
PAQR8, LPCAT4, GP1BA, COMMD10, PELI3, SMN1, C7orf25, SPMIP8, CCDC68, CTCFL, SHISAL1, TFCP2L1, RBPJL, BTBD18, WBP1, RWDD4, EIF1, PLSCR4, PRLR, PTPRE, SGK1, CARS1, ZNF547, TUBGCP6, ENTREP3,
NPEPPS, ZNF764, SLC44A5, SENP8, TMEM225, SLC9A9, PICALM, DNAJB2, SKIC2, CCDC107, ENPP3, CHTF18, UTP6, ZNF385C, FAM221B, DNAJC4, DUSP5, TMC7, ACSL1, STXBP2, FGFR4, LMAN2L, CFTR, MANSC4, PHYHIP,
FOXL2, ERG28, IFIT5, P2RX4, C19orf85, TMIE, ALDH7A1, UNC5A, SEPTIN2, EIF4EBP3, C1GALT1C1, CD8A, FAM131B, CYP4V2, ROPN1L, PIGA, ABCC8, TMEM101, MEGF10-DT, SLC24A1, CCDC24, LEO1, RCN3, PPM1N, MAP2K4,
CCDC122, HTR1B, SIRPA, TDRD7, TIGD7, ZC3H10, PELI2, GOLGA6L4, ANKRD9, SELENOP, SERPINI1, TMEM186, SLC35F4, MMP15, MSRB3, C1orf174, H2BC5, IGHMBP2, SNX7, GARIN2, PARP16, MEMO1, PRAF2, XAB2, KCNH2,
VPS37A, TTC1, LYG1, SGK2, CPED1, SLC26A5, PDE12, PCDHA12, FAM217A, RET, C6orf47, BAAT, PRMT9, FEM1C, ZNF260, CYB561A3, MSANTD3, CALCB, KICS2, P2RX3, GIN1, PALS1, SMARCA2, SSR2, HMX3,
SNORC, PCSK2, ERICH2, TMEM45A, HAPLN2, FUZ, UGT3A2, DEPTOR, FAM131A, SAP25, TBX19, ZNRD2, VAMP1, KCNC3, TRIM61, PABPC4L, MAP1LC3A, COL16A1, AAAS, ICAM4, VPS37D, CRACR2A, ARID4A, RNF19B, PGF,
RPP40, ASB1, HDHD3, CHKB, NR1D1, SDR39U1, PAOX, SPATA12, ADGRB2, SFR1, IGSF10, FZD2, RBAK, RARB, C9orf153, MYCT1, MGAT5B, RECQL4, ST14, TOX2, RNF112, SHC2, NRXN2, APBB1IP, TEPSIN,
IGSF23, SPATA31G1, ARHGAP24, SLC3A1, CALHM6, RUNDC3A, GREB1L, DNAI3, AKT1, MARK1, ASB16, ZNF74, ADCK5, ZW10, EMILIN2, GPX2, ZP3, NOLC1, PRXL2C, SYDE1, HTRA1, ZBTB21, PPM1F, FGF11, LOC124902694,
ZCCHC18, FAM227A, APOE, CAV3, PFKFB2, SLC9B2, PNMA8A, TICAM2, DLEC1, KIFC3, ZNF746, C1QTNF9, SHARPIN, NXT2, TMEM14C, SRSF8, LOC124903233, ARC, ANGPT1, CR1L, YPEL2, PRB3, HCN2, PPP1R9B, PYDC1,
HSF5, ARRDC2, ST6GALNAC6, TBCCD1, KLC2, CGREF1, ABCB9, PAPPA2, LIAS, IGSF9, POU5F2, TMEM54, MTFMT, PCYT1B, MRAS, PCGF6, PPP2R5B, PEX11A, BBS7, CHD1L, ANTKMT, TM6SF1, NRARP, RUNDC1, H3-7,
TFF3, GPR141, KIAA0040, ANKRD34B, MUC1, COPS7A, PLEKHG6, HTR3A, SCYL3, ZNF880, SLC35D2, COX14, SLC25A27, SLC12A4, TSPOAP1, FBXO8, ANO9, ARHGEF19, BICRA, CXCL5, POLR2H, TMED4, CACNA1H, SCLY, ZNF800,
BMAL1, NIP7, EFCAB13, COMMD9, SH3BP2, CCDC163, GBE1, STAT5A, FAM174A, LIPT1, LEPR, ITGA1, RSPH10B2, SPDYE3, CLDN4, PLLP, PRPF40B, RAB42, PDLIM4, MLIP, TOE1, TMEM63C, NHLRC3, LRCH4, IAPP,
ZNF354C, TMEM176B, OTUD1, S100B, CCK, SH3RF2, MMP14, TMC4, DYNC2I1, TCTN1, RWDD3, SIAE, TMEM81, H2BC14, LOC102723564, RHOF, GRIP2, ARHGAP25, AFAP1L2, REPIN1, NADK2, PLD1, HINFP, ARHGAP17, TMEM242,
GRPR, ST6GALNAC4, NR1H3, IL20RB, NR3C1, CREBL2, DPPA5, ETV1, MSH2, COL17A1, CD82, RIOX2, ZNF169, GUCY2C, TNFRSF11B, MID1IP1, MAIP1, BSN, SLC35B3, JCAD, SNX30, UFSP1, NRXN3, LMNTD2, SFXN4,
LIX1L, GFRA2
